# CRCGN014_HEPG2_24H:J19

Organism: Homo sapiens
Source: Harmonizome dataset Carcinogenome Chemical Perturbation Carcinogenicity Signatures
Set type: small molecule perturbation
Association: gene-small molecule perturbation associations by differential expression of gene following small molecule perturbation
Measurement: gene expression by L1000 assay

norethindrone 20.56 um perturbation at 24 h in HEPG2 (Carcinogenome)

Increased expression (24):
HERC6, LCN2, TIMP2, CHMP6, MLLT11, HLA-DRA, RRAGA, ATP11B, OAS3, CHN1, NPDC1, EVL, MTERF3, STK10, RRS1, NOSIP, HERC5, CNPY3, SQOR, UGDH, MVP, ABHD4, INPP1, OAS2

Decreased expression (37):
- CCNB1 (cyclin B1)
- ISOC1 (isochorismatase domain containing 1)
- DNM1L (dynamin 1L)
- SLC7A5 (solute carrier family 7 member 5)
- PPP2R5E (protein phosphatase 2 regulatory subunit B'epsilon)
- BUB1B (BUB1 mitotic checkpoint serine/threonine kinase B)
- HERPUD1 (homocysteine inducible ER protein with ubiquitin like domain 1)
- TSPAN4 (tetraspanin 4)
- RPS4Y1 (ribosomal protein S4 Y-linked 1)
- TEX10 (testis expressed 10)
- PDHX (pyruvate dehydrogenase complex component X)
- FIS1 (fission, mitochondrial 1)
- LDHD (lactate dehydrogenase D)
- HMGCR (3-hydroxy-3-methylglutaryl-CoA reductase)
- PLK1 (polo like kinase 1)
- ST6GALNAC2 (ST6 N-acetylgalactosaminide alpha-2,6-sialyltransferase 2)
- TUBB6 (tubulin beta 6 class V)
- COG4 (component of oligomeric golgi complex 4)
- PSRC1 (proline and serine rich coiled-coil 1)
- TLR4 (toll like receptor 4)
- ZNF586 (zinc finger protein 586)
- SNX11 (sorting nexin 11)
- ARID5B (AT-rich interaction domain 5B)
- CDC25B (cell division cycle 25B)
- INCENP (inner centromere protein)
- PPOX (protoporphyrinogen oxidase)
- TOP2A (DNA topoisomerase II alpha)
- RIMS1 (regulating synaptic membrane exocytosis 1)
- LBR (lamin B receptor)
- NCAPD2 (non-SMC condensin I complex subunit D2)
- TRAIP (TRAF interacting protein)
- SLC26A2 (solute carrier family 26 member 2)
- PLEKHJ1 (pleckstrin homology domain containing J1)
- BIRC5 (baculoviral IAP repeat containing 5)
- DDX3Y (DEAD-box helicase 3 Y-linked)
- NDST4 (N-deacetylase and N-sulfotransferase 4)
- GCNT2 (glucosaminyl (N-acetyl) transferase 2 (I blood group))
